Organism: Homo sapiens
Source: Enrichr library Proteomics Drug Atlas 2023
Set type: proteins whose abundance changes after treatment with a compound
Resource: https://www.nature.com/articles/s41587-022-01539-0

Up-regulated or higher (141):
- ABHD11 (abhydrolase domain containing 11)
- AGFG2 (ArfGAP with FG repeats 2)
- ANKS6 (ankyrin repeat and sterile alpha motif domain containing 6)
- AP1S2 (adaptor related protein complex 1 subunit sigma 2)
- ATP5IF1 (ATP synthase inhibitory factor subunit 1)
- ATP6V1F (ATPase H+ transporting V1 subunit F)
- ATXN7L3B (ataxin 7 like 3B)
- B2M (beta-2-microglobulin)
- B4GALT2 (beta-1,4-galactosyltransferase 2)
- BACH1 (BTB domain and CNC homolog 1)
- BAG3 (BAG cochaperone 3)
- BAG4 (BAG cochaperone 4)
- BCL9 (BCL9 transcription coactivator)
- BDH2 (3-hydroxybutyrate dehydrogenase 2)
- CALM2 (calmodulin 2)
- CALU (calumenin)
- CAMK1 (calcium/calmodulin dependent protein kinase I)
- CANT1 (calcium activated nucleotidase 1)
- CD58 (CD58 molecule)
- CD99 (CD99 molecule (Xg blood group))
- CDA (cytidine deaminase)
- CDK17 (cyclin dependent kinase 17)
- CHTF8 (chromosome transmission fidelity factor 8)
- CLTA (clathrin light chain A)
- CLTB (clathrin light chain B)
- COX5A (cytochrome c oxidase subunit 5A)
- CPPED1 (calcineurin like phosphoesterase domain containing 1)
- CROCC2 (ciliary rootlet coiled-coil, rootletin family member 2)
- DBI (diazepam binding inhibitor, acyl-CoA binding protein)
- DLG1 (discs large MAGUK scaffold protein 1)
- DUSP14 (dual specificity phosphatase 14)
- ELK1 (ETS transcription factor ELK1)
- ENTPD2 (ectonucleoside triphosphate diphosphohydrolase 2)
- EPB41L1 (erythrocyte membrane protein band 4.1 like 1)
- F8A1 (coagulation factor VIII associated 1)
- FBRSL1 (fibrosin like 1)
- FEM1C (fem-1 homolog C)
- FSTL1 (follistatin like 1)
- FTH1 (ferritin heavy chain 1)
- FTL (ferritin light chain)
- GM2A (ganglioside GM2 activator)
- GTF2IRD1 (GTF2I repeat domain containing 1)
- HLA-B (major histocompatibility complex, class I, B)
- HPCAL4 (hippocalcin like 4)
- HYPK (huntingtin interacting protein K)
- IKBKG (inhibitor of nuclear factor kappa B kinase regulatory subunit gamma)
- INPP5E (inositol polyphosphate-5-phosphatase E)
- KCNAB2 (potassium voltage-gated channel subfamily A regulatory beta subunit 2)
- LGALS3 (galectin 3)
- LSM3 (LSM3 homolog, U6 small nuclear RNA and mRNA degradation associated)
- LYSMD2 (LysM domain containing 2)
- LZIC (leucine zipper and CTNNBIP1 domain containing)
- MAP3K11 (mitogen-activated protein kinase kinase kinase 11)
- MCRIP1 (MAPK regulated corepressor interacting protein 1)
- MICB (MHC class I polypeptide-related sequence B)
- MRPL33 (mitochondrial ribosomal protein L33)
- MSX1 (msh homeobox 1)
- MXRA7 (matrix remodeling associated 7)
- MYL6 (myosin light chain 6)
- NAP1L1 (nucleosome assembly protein 1 like 1)
- NAXE (NAD(P)HX epimerase)
- NDST1 (N-deacetylase and N-sulfotransferase 1)
- NDUFV2 (NADH:ubiquinone oxidoreductase core subunit V2)
- NFU1 (NFU1 iron-sulfur cluster scaffold)
- NQO1 (NAD(P)H quinone dehydrogenase 1)
- NUP62 (nucleoporin 62)
- OSMR (oncostatin M receptor)
- OSTF1 (osteoclast stimulating factor 1)
- PAIP2 (poly(A) binding protein interacting protein 2)
- PDP2 (pyruvate dehydrogenase phosphatase catalytic subunit 2)
- PEA15 (proliferation and apoptosis adaptor protein 15)
- PEX14 (peroxisomal biogenesis factor 14)
- POLR2M (RNA polymerase II subunit M)
- PPP1R2 (protein phosphatase 1 regulatory inhibitor subunit 2)
- PSAP (prosaposin)
- PSMB10 (proteasome 20S subunit beta 10)
- PSME1 (proteasome activator subunit 1)
- PTMA (prothymosin alpha)
- PTMS (parathymosin)
- PTRHD1 (peptidyl-tRNA hydrolase domain containing 1)
- RCOR2 (REST corepressor 2)
- RGS12 (regulator of G protein signaling 12)
- RING1 (ring finger protein 1)
- RNASET2 (ribonuclease T2)
- RNF126 (ring finger protein 126)
- RPLP2 (ribosomal protein lateral stalk subunit P2)
- RTRAF (RNA transcription, translation and transport factor)
- S100A4 (S100 calcium binding protein A4)
- S100A6 (S100 calcium binding protein A6)
- SF3B4 (splicing factor 3b subunit 4)
- SGTA (small glutamine rich tetratricopeptide repeat co-chaperone alpha)
- SHPRH (SNF2 histone linker PHD RING helicase)
- SIMC1 (SUMO interacting motifs containing 1)
- SINHCAF (SIN3-HDAC complex associated factor)
- SLC1A3 (solute carrier family 1 member 3)
- SLC2A3 (solute carrier family 2 member 3)
- SLC44A2 (solute carrier family 44 member 2 (CTL2 blood group))
- SLC49A4 (solute carrier family 49 member 4)
- SMC1B (structural maintenance of chromosomes 1B)
- SOD1 (superoxide dismutase 1)
- SOD2 (superoxide dismutase 2)
- SPATA2 (spermatogenesis associated 2)
- SPC24 (SPC24 component of NDC80 kinetochore complex)
- STMN1 (stathmin 1)
- STMN2 (stathmin 2)
- STMN3 (stathmin 3)
- SUCO (SUN domain containing ossification factor)
- TANK (TRAF family member associated NFKB activator)
- TFAP4 (transcription factor AP-4)
- TIMM13 (translocase of inner mitochondrial membrane 13)
- TIPIN (TIMELESS interacting protein)
- TMSB10 (thymosin beta 10)
- TNFRSF6B (TNF receptor superfamily member 6b)
- TNNI3K (TNNI3 interacting kinase)
- TNS4 (tensin 4)
- TOB1 (transducer of ERBB2, 1)
- TPM1 (tropomyosin 1)
- TPM2 (tropomyosin 2)
- TPM3 (tropomyosin 3)
- TPM4 (tropomyosin 4)
- TRAM2 (translocation associated membrane protein 2)
- TRIM16 (tripartite motif containing 16)
- TSR2 (TSR2 ribosome maturation factor)
- TTC1 (tetratricopeptide repeat domain 1)
- TXN2 (thioredoxin 2)
- UBQLN2 (ubiquilin 2)
- UNG (uracil DNA glycosylase)
- UQCRB (ubiquinol-cytochrome c reductase binding protein)
- UQCRH (ubiquinol-cytochrome c reductase hinge protein)
- VPS37A (VPS37A subunit of ESCRT-I)
- VSIR (V-set immunoregulatory receptor)
- VSNL1 (visinin like 1)
- YAP1 (Yes1 associated transcriptional regulator)
- ZNF185 (zinc finger protein 185 with LIM domain)
- ZNF428 (zinc finger protein 428)
- ZNF526 (zinc finger protein 526)
- ZNF580 (zinc finger protein 580)
- ZNF714 (zinc finger protein 714)
- ZNF771 (zinc finger protein 771)
- ZSCAN21 (zinc finger and SCAN domain containing 21)
- ZYX (zyxin)

Down-regulated or lower (147):
ABCC5, ABCD4, ABHD4, ACTBL2, ADAT2, ADPRH, ALG3, ALKBH4, ANTKMT, AREL1, ARHGAP19, ARHGAP23, ARL13B, ARL6IP6, BAK1, BBS2, CBFA2T2, CCDC71, CCDC77, CCNB2, CCNF, CENPS, CEP112, CEP152, CEP290,
CHD6, CHKB, CHST14, CLCN2, COA6, CSNK1G3, CXXC1, DAB2IP, DLGAP5, DMWD, DNM1L, EEF2KMT, EIF2B4, FBXO31, FBXO4, FBXO42, FBXW9, FCSK, FN1, FNIP1, FRMD6, GALNT14, GAS6, GATC, GPT2,
GRTP1, GTF3A, HOXA10, IBTK, IL17RA, KIAA0586, KMT2E, LAMTOR2, LSM11, MAGEA12, MAGI3, MAN2C1, MAPK9, MAZ, MCM9, METTL9, MGAT4B, MINDY4, MLXIPL, MMP14, MOCS1, MRPL35, MT2A, MTF1, MTG1,
MTUS2, MYT1, NADK, NCOA4, NEK4, NET1, NOL12, NPEPL1, OTC, P3H4, PAAF1, PARL, PES1, PIP, PLAAT3, PLEC, PRKAA2, PSRC1, PTPRF, PTPRK, QSOX2, R3HDM4, RCBTB1, RFXAP, RNASEL,
RNF26, RP9, RPL37, SCRN3, SCYL3, SENP5, SERPINB8, SIVA1, SLC25A21, SLC35A3, SLC43A3, SNAPC1, SNRNP48, SPATA33, SPRTN, SQSTM1, SRPX, STX10, SYNE1, SYTL3, TMEM200A, TMEM222, TMOD2, TNFAIP1, TNFRSF1A,
TNXB, TOP1MT, TRAF4, TTLL4, TUBA1C, TXNRD3, UBXN2B, UEVLD, UPP1, USP16, USP6NL, VAV1, VPS52, WIZ, WNT10B, ZBTB1, ZCCHC3, ZFPL1, ZFYVE28, ZKSCAN1, ZNF280B, ZNF777

Gene list: RRD-251
